Experiment: linc1463 experiment 116
Species: Mus musculus
Database: LncRNA2Target, expression changes after lncRNA knockdown or overexpression

Genes that go up (32):
Fn3krp, Pde10a, Cyp2f2, Rtl8c, Mmp13, B630019K06Rik, Avpr1a, Lbx2, Arhgap31, Mecom, Snora69, Cd80, Slfn2, Ing4, Camk1, Il20ra, Myh11, Cpne7, Nr2f6, Slc2a10, Sobp, St3gal6, Hivep2, Tle2, 1700088E04Rik,
Farp2, Commd7, Tbx21, Tmem150a, Gulp1, Kctd1, Angptl7

Genes that go down (4):
- Golga7 (golgin A7)
- Pabpc4 (poly(A) binding protein, cytoplasmic 4)
- Sin3a (SIN3 transcription regulator family member A)
- Wee1 (WEE 1 homolog 1 (S. pombe))
